Gene set: BRD-A75301702_-666_HEPG2_6.0_h_10.0_um
Species: Homo sapiens
Database: Harmonizome dataset LINCS L1000 CMAP Signatures of Differentially Expressed Genes for Small Molecules
Set type: small molecule perturbation
Association: gene-small molecule associations by differential expression of gene following small molecule perturbation
Measurement: gene expression by L1000 assay

Increased expression (46):
1060P11.3 CA12 CA2 CD44 CHN2 CITED2 COMP CYP51A1 DDIT4 DDX17 DNAJA3 EIF5 EPS8 FKBP14 FPGS GOLM1 HMGCR HMGCS1 IGF1R IGFBP5 INSIG2 IVNS1ABP LMO3 LTBP1 MAP7
MARCKS MSMO1 MTSS1 NEAT1 NOTCH2NLA NPIPB3 PDGFC PDGFD PDPN PRDX4 PTGS1 RETREG1 RGS1 RPL10 RSRP1 SCRG1 SFRP4 SMPDL3A SOD2 SYBU TNC

Decreased expression (34):
CHRDL1, CLEC2B, ELANE, FCN1, HLA-DQA1, HLA-DQB1, HOXC6, HSPB8, IER3, IGFBP7, IGL, ITGA6, JADE2, KCTD12, KRT13, MGP, MMP12, MMP7, PTGER3, RBP4, SERPINB1, SOX4, SPRY2, SRC, SRPX,
STEAP1, TCN1, TF, TGM2, TOR1A, TRAC, TSPAN13, TSPYL5, TUBB6
